Organism: Homo sapiens
Source: DSigDB
Evidence: expression signature from Connectivity Map microarrays

Up in MCF7 cells (3):
- TMEM135 (transmembrane protein 135)
- HMOX1 (heme oxygenase 1)
- DMP1 (dentin matrix acidic phosphoprotein 1)

Up in PC3 cells (2):
- HMOX1 (heme oxygenase 1)
- HERPUD1 (homocysteine inducible ER protein with ubiquitin like domain 1)

Compound: nordihydroguaiaretic acid
